CRCGN010_HEPG2_24H:N11
Homo sapiens, Harmonizome dataset Carcinogenome Chemical Perturbation Carcinogenicity Signatures

vinyl toluene 2.48 um perturbation at 24 h in HEPG2 (Carcinogenome)

Set type: small molecule perturbation
Association: gene-small molecule perturbation associations by differential expression of gene following small molecule perturbation
Measurement: gene expression by L1000 assay

Increased expression (30):
LCN2, PEX11A, MNAT1, NR1H2, PRR15L, NOSIP, PPARG, AMDHD2, CIAO3, RRAGA, CYCS, NUDT9, NOTCH1, CCNA1, ABHD6, SPTAN1, MAP7, GPER1, IKBKE, HERC6, DNAJC15, TIMM17B, MEST, SIX1, HSPA8,
EVL, PPIC, HOMER1, ACOT2, GPATCH8

Decreased expression (20):
- CDC20 (cell division cycle 20)
- TLR4 (toll like receptor 4)
- OXA1L (OXA1L mitochondrial inner membrane insertase)
- CNDP2 (carnosine dipeptidase 2)
- UGDH (UDP-glucose 6-dehydrogenase)
- IARS2 (isoleucyl-tRNA synthetase 2, mitochondrial)
- MRPS2 (mitochondrial ribosomal protein S2)
- KDM3A (lysine demethylase 3A)
- LDHD (lactate dehydrogenase D)
- CPNE3 (copine 3)
- FIS1 (fission, mitochondrial 1)
- TSPAN4 (tetraspanin 4)
- RAI14 (retinoic acid induced 14)
- PPOX (protoporphyrinogen oxidase)
- SNX11 (sorting nexin 11)
- HYOU1 (hypoxia up-regulated 1)
- DNAJB6 (DnaJ heat shock protein family (Hsp40) member B6)
- GALC (galactosylceramidase)
- HIF1A (hypoxia inducible factor 1 subunit alpha)
- USP6NL (USP6 N-terminal like)
